Organism: Homo sapiens
Source: Harmonizome dataset LINCS L1000 CMAP Chemical Perturbation Consensus Signatures
Set type: small molecule perturbation
Association: gene-small molecule associations by differential expression of gene following small molecule perturbation
Measurement: gene expression by L1000 assay

Increased expression (298):
RPIA, TBC1D17, FYCO1, SLC38A12, TCF15, NEDD9, DAG1, TPSD1, EIF5B, ERCC2, EPAS1, ASXL1, MAST4, CLPB, IL18R1, IRGQ, TFPT, STX10, WRN, MAP4K2, ANO10, ZNF428, EBI3, TGM2, TM7SF2,
GFRA3, RPL32, SCARB1, MARCHF6, MTOR, XRCC1, GPRC5C, TACO1, NUCB1, ITPKC, PEX5, HNRNPUL2, NTRK1, TOP6BL, ASAP2, BIK, GSDMD, PAOX, TMEM160, KANK3, TMEM8B, IL21R, AVP, RFX2, HLA-B,
TCP11L1, ALAD, LFNG, DHRS3, HERC1, USP19, CYTH2, POM121, RIPK4, VAMP5, MYH7B, DENND1C, THEMIS2, ASCC3, SSTR5, MIPEP, TAP1, COL4A2, ILRUN, DVL3, ATP1A3, CCDC57, ZNF79, ARIH1, DDX41,
GID4, TH, PSME4, TRIM28, C11orf16, SLC9A3, ASCC2, TLE3, KLK14, HLA-E, FAM110D, PNPLA6, POU3F1, RPL37A, NOS2, CPAP, TNP1, LAMB2, PTCRA, FGF18, PDZD7, CHD1, CACFD1, DCBLD2, ST6GALNAC4,
HLA-C, PIGZ, CTSZ, PREP, CCDC88C, PCYT1A, SLC25A23, CEP85, PKN1, CTSD, RRAS, BFSP1, BBLN, LRRFIP2, DNAH3, PSEN2, USP4, EEF1A2, ZNF211, TEX261, TAL1, HLA-F, CHN1, EDC3, PTPN14,
PLEKHM2, ZNF304, ABCD1, FZR1, LCN1, LAMP3, ASAP3, CACNB3, TAPBP, CLTB, SNPH, HEYL, PRPF31, CYB5R1, BCL2L1, PSMC5, TEF, CCDC106, GFOD1, CROCC, JAG2, CD19, S1PR2, EHMT2, NDRG4,
OXT, FOXN3, TBC1D8, EPB41L4A, ABHD8, ZZEF1, REPS2, SERINC3, CHPF, CD1D, MELTF, GNAT1, LTA, GMDS, GPR135, PECR, DEPP1, MYO9B, CYP1A1, SYNPO, IZUMO4, SLAMF1, CDX2, NCDN, IDUA,
UQCRC1, MBL1P, NFE2L1, FMO3, PITPNA, HLA-A, ZNHIT2, EHD4, IGFBP2, CCDC70, IL10, PRMT7, EFEMP1, MARCHF2, XPO4, MZB1, HTRA2, PRKCG, CIZ1, DKKL1, MAPK4, GPR107, ECH1, IFI44, HMBOX1,
ENDOG, CBR3, HABP4, SPTAN1, PLD3, EPHX1, RSAD1, EPN1, UGGT1, C2CD2, GJA8, FXYD1, PITX3, OTUD7B, TNK1, SAE1, ZBTB7B, BOK, CALM3, PYY2, ACTR1A, SMPDL3B, CBS, DNASE1L1, LSS,
CD3G, LIM2, NKX3-1, SHARPIN, SLC68A1, MAP4, SLC4A3, MECR, P2RX4, HBQ1, PTPRS, FSTL3, CYP4F12, ZNF83, ANKRD40, FKBP8, ITPRID2, MATN4, MYO1D, BRMS1, PLXNA3, PRRG2, SLC39A8, SACK1E, PAPSS2,
ATP13A2, BICRA, CDC14A, DPM2, AOPEP, A4GALT, MFAP2, DHTKD1, ATF7IP2, HCP5, GALNT10, ITPR3, POMT1, IRF3, MDC1, CNOT3, RPS6KB2, NECTIN2, SLC1A5, USP39, AICDA, MTERF3, ICAM4, SEMA3F, AGER,
SACS, HS6ST1, ADAMTSL2, NFKBIL1, BMP6, PNPO, GCDH, MCCC1, PRKX, ZNF609, CTNS, FADS3, EXTL1, UBE3B, TRIM46, MRPL28, CA5BP1, MAPRE3, FAF2, NRCAM, NFKB2, TMEM259, IQCE

Decreased expression (288):
IFNA4, MSRA, TYMS, EIPR1, SH3GL2, IFNA14, TMEM50A, DPY19L2P2, TOP2A, KRIT1, ENOSF1, IFNA10, IFNA16, BET1, DCK, ADGRA3, GPR19, H2AZ1, RFPL3, TMEM248, IFNA21, LRRTM4, LRIF1, TGIF1, CCDC177,
CYLC1, CUL5, ZWINT, ITPR1, ADAMTS6, TMX1, MAGEH1, GPR85, ZNF507, IFNA7, CNKSR2, CADPS2, TMEM11, DENND2D, PEX12, MGAT2, GRM6, THUMPD1, CDKN1B, DHDDS, OLAH, ZNF280A, ST8SIA1, NOL4, RRM2,
ACVR2B-AS1, ATG10, DLG2, CLEC4E, EIF3M, SMCHD1, ITGB3BP, KRTAP5-8, ANO1, DUSP6, SRPK2, SELENOF, TMED7, PLAGL1, SYNDIG1, SOCS6, RNF13, MFSD1, STXBP3, SLITRK2, FPR2, MSTN, GABRA1, ATP5MG, PPIC,
ZNF74, PSMA7, GLRB, LSM8, MAD2L1, MPHOSPH6, PDE3B, DCLK2, TAS2R14, NDUFA5, TPM1, ZNF107, DGKG, AK5, ASPH, CA1, ATF1, CAPZA2, CRISP3, DHRS2, ANAPC13, OLIG2, CACNB2, CTBS, NME1,
ELSPBP1, TASOR2, LAIR1, MEFV, B4GALNT1, OR2W1, UBE2V2, VDAC1, SUB1, KRT10, PLPPR1, SLBP, CNIH1, PCDH17, PMPCB, CRB1, CBLN1, MED21, GINS1, HTR2A, NDUFS4, PCLAF, PIK3CG, TRIM9, SLC12A3,
C3AR1, RECQL, RFPL1S, NDUFB2, LAMTOR3, KLF2, PLCXD1, FRMPD4, PHLDA1, RPS25, PRPF38B, NEU3, ZNF675, SCD5, NR0B1, FCAR, ARL2BP, RMI1, ZNF85, PTPRO, GNAI3, AP1AR, KIAA0408, MARCHF1, PPP1R9A,
TAS2R8, LSAMP, ERI2, MYL12B, G6PC1, NELFCD, USO1, ADSS2, EPPIN, GBE1, ASF1A, FAM13C, HSD17B11, BTBD8, SP4, OR12D3, BCHE, TRMT13, SQOR, TAAR2, SEMG1, SLCO2B1, MELK, ECT2, SMAD5,
COL15A1, MIR9-1HG, ATP8B4, MCFD2, ZC4H2, HEATR3, PTPN12, ADGRB3, MCM4, RALYL, THAP1, SDHD, USP29, NKX2-2, BEX1, MDM2, THBS2, NAP1L2, ZNF835, NEIL3, KCNB1, SF3B5, TCEAL2, IFIT2, B3GAT1,
TEX10, PPFIA2, MAPK1, SYF2, AK4, NUDT11, OPCML, ZMYND11, SNRPD1, NRN1, SERP1, PIK3C2G, CNTN5, CSN1S1, TTC22, GINS2, ZFP37, HRK, MAGOHB, RALB, TBC1D19, OR2B6, WEE1, PRR13, PKDREJ,
GFRA4, GYPB, SEC61G, KRTAP4-7, SMC4, PPBPP2, MOG, PCNP, TAS2R16, ACTR3B, IAPP, IFNB1, PFN2, FAM204A, TMEM63A, PRR16, DUSP12, MAPK10, STAM2, NIF3L1, HTN3, CEP15, ADCYAP1, EGLN1, COQ7,
TWF1, VPS9D1, MOCS2, GJA1, TSHR, SIGLEC15, SV2B, PLSCR4, POU4F2, MC5R, CYP4F3, SLC25A24, DARS1, ZNF280D, OR5I1, PLCH1, RPA3, KCNN2, RIT2, SPP1, MNDA, HPF1, DGKB, CD28, GRIN2B,
ZZZ3, FRAS1, GDF9, RRH, RINT1, ST3GAL6, TAS2R4, FUT9, NME8, ZFP30, PCLO, EMC8, HADHB

Gene set: BRD-K37763427
